Organism: Homo sapiens
Source: Enrichr library LINCS L1000 Chem Pert Consensus Sigs
Set type: genes differentially expressed after treatment with a drug or compound
Resource: https://maayanlab.cloud/sigcom-lincs/#/Download

Up-regulated or higher (246):
FAXDC2, LDB2, CPS1, ADIRF, ID1, ACAA2, AOC1, AURKB, RCAN2, SMTN, A2M, CREG1, PDGFRL, GNAL, APOLD1, BASP1, FOXF1, MB, CST3, IGLL1, CDH17, ABCA8, SCG5, RIN2, LGR5,
ADH1C, RGS5, SASH1, ASAP2, EPB41L4B, NUPR1, LGALS4, REG1A, POLR2I, HPRT1, CGA, RELN, OLFM4, C1RL, ADAMDEC1, DPT, TENT5A, DEFA5, GTPBP8, TRAF5, STAB1, BTBD3, DIXDC1, CTSC, PLS3,
LOXL1, MT1E, FXYD1, PLEKHA5, ABCB1, SORBS3, DES, KRAS, PRDX4, KRT17, DIDO1, AKAP12, SNX7, ADAMTS1, TFF3, ABCA2, IMPDH2, MITF, HSPB1, MCAM, MAP7, CNN1, COL9A3, MUC2, TOX,
COL4A6, PHYH, LAMB1, GPX2, TUBB6, GOLGA8H, CAMKK2, EPHA3, PTTG1, CYTL1, ACTA1, CLCA1, CA11, STAT6, NDRG2, DEFA6, ECM1, PKIG, NUCKS1, CCL21, RRBP1, C2CD5, PLAT, SORBS1, CPVL,
NIT1, ENPP2, GAS1, SFRP1, LEFTY1, PCLAF, CRYAB, MBP, SMC1A, TARBP1, IFITM1, GPX3, TSPAN13, NDRG1, MELK, SAT1, PFKP, PCSK1, CD9, LGALS1, TPBG, KANK2, FCGBP, HSPA2, CDC20,
ENPP1, BST2, RAP1GAP, ANG, AKR1B1, CDC25B, CFD, PDLIM3, SNCA, HMOX1, PLA2G2A, JCHAIN, SLCO4A1, IMPA2, FHL1, TXNDC9, MXRA7, FGF13, SVIL, SH3BGRL, SPINK2, CXCL14, BDH2, PRKACB, AHNAK2,
TES, ACOT9, DLD, FSD1, ASS1, SSR4, FABP5, RIMS3, TFF1, REG1B, PYCARD, TNNC1, PCP4, GNAS, HEPH, MFAP5, REG3A, CSRP1, AGR2, INSM1, PCNA, PTGIS, ACTC1, NR2F1, ASPN,
UBE2L6, SLPI, ZIC1, MXRA8, MFAP4, ABL1, ADO, KLF5, HAUS4, TCN1, RAB13, ADGRG2, STUB1, NPEPL1, SINHCAF, TMEM106C, FN1, KRT18, RARRES1, IFITM2, FANCL, KRT20, CCL19, PALLD, ALDH1A3,
IFI27, MYH11, IFITM3, SDC4, ADGRE5, LMOD1, SERPINB5, ARPC1B, RNASE1, MUC13, NMU, LGALS3BP, ACTG2, PRDX2, IL18, ANPEP, CTBP2, STK26, IGFBP6, CYFIP2, TPM2, QDPR, CHN2, PDGFD, S100P,
SEL1L3, PLEKHB1, MMP9, PLN, KLHDC2, PHGDH, GPC3, TNNT1, PLD3, COQ8A, ITGB4, ALDH1A1, MRPS16, WDR45, COL4A5, MT1X, TMEM14A, CALML4, SPINK4, PHACTR2, SYNM

Down-regulated or lower (242):
AACS, ABCC4, ABCD3, ABHD4, ABHD5, ABI1, ABI2, ACAA1, ACLY, ACSL3, AFG2B, AHSP, AIM2, ALAD, ALOX5, ANKRD10, API5, APOBEC3G, ARID1A, ARL4C, ARL8B, ATP11B, ATP6V0C, ATP6V1D, AVL9,
B3GNT2, B4GALT3, BCL2A1, BID, BPGM, BPHL, BRD4, BTN2A1, CANX, CAP2, CCP110, CCR2, CCR7, CCT8, CD300A, CD44, CD46, CD48, CDC42, CDH2, CEACAM1, CELF1, CES3, CHD1, CHODL,
CHST2, CIAPIN1, CLEC2B, CNN3, CNOT4, COL10A1, CTR9, CTSH, CXCL10, CYP4B1, CYP51A1, DEFA4, DHCR24, DHCR7, DHX40, DNAJA1, DNAJA3, DNAJC6, DUSP4, EFHD1, EGR3, EIF1AY, EIF2AK3, EIF4G2, EIF5,
ELANE, ELOVL2, ELOVL5, EPS8, ERBB4, ERBIN, FASN, FASTKD5, FCN1, FGFR3, FGG, FNBP1L, FOSB, G0S2, GAPVD1, GHR, GMPR, GNAI3, GRB7, GREB1, GSPT1, GTF2H1, HBD, HDGFL3, HECTD4,
HLA-DOB, HLA-DQA1, HMGCS1, HNRNPM, HOXD1, HSPA1A, HSPA9, ID4, IDI1, IGHMBP2, IL16, IL6ST, INHBB, INSIG1, IRF8, ISOC1, ITGA3, ITGA4, ITGB3, JAK2, KCTD5, KDM5D, KRT13, KRT15, KRT81,
LAMTOR5, LASP1, LBH, LEF1, LGALS8, LPAR6, LRRN3, LTB, METAP2, MICB, MNDA, MPO, MS4A3, MSMO1, MTA1, MYC, NCOA6, NEDD9, NEU1, NFKBIB, NHERF1, NID1, NOL11, NOSIP, NOTCH2,
NSDHL, NUDT4, ORC1, OSBPL11, OXTR, P2RX5, P3H2, PAEP, PCDH9, PCSK5, PDE4B, PEG10, PHLDA2, PLEKHF2, PLEKHM1, PLPPR4, PPOX, PPP1R15A, PRG2, PRKAR2B, PSMA1, PSMC4, PSMD3, PSME3, PTPN1,
PTX3, PUF60, RAF1, RASGRP1, RBM25, RBP1, REEP5, RNASE2, RNASE6, RNF14, RPS4Y1, RRAS2, RSU1, S100A10, S100A12, SAFB2, SCD, SCGB2A1, SCGB2A2, SCRIB, SELL, SERINC5, SERPINA5, SFTPB, SLC22A4,
SLC30A1, SLC4A1, SLC7A7, SPTAN1, SQLE, STIMATE, STOM, SULF1, SUSD4, SUSD6, TAL1, TAOK3, TATDN2, TAX1BP1, TBC1D9B, TFRC, TLE4, TMED5, TMEM87A, TMEM9B, TMX2, TNFSF10, TNIK, TP53BP1, TP63,
TPTE, TREM1, TRIM24, UGCG, USP15, USP3, UTP6, VCAN, WAC, WDR26, WDR46, WT1, YME1L1, ZBTB18, ZNF211, ZNF281, ZNF586

Gene list: BG-1022
